Organism: Homo sapiens
Source: Harmonizome dataset Tahoe Therapeutics Tahoe 100M Perturbation Atlas
Set type: drug perturbation
Association: gene-drug perturbation associations by differential expression of gene following drug perturbation
Measurement: gene expression by RNA-seq

Increased expression (100):
- NDRG1 (N-myc downstream regulated 1)
- FLNB (filamin B)
- FAT1 (FAT atypical cadherin 1)
- EZR (ezrin)
- NPSR1 (neuropeptide S receptor 1)
- GPRC5A (G protein-coupled receptor class C group 5 member A)
- MUC6 (mucin 6, oligomeric mucus/gel-forming (gene/pseudogene))
- FAM13A (family with sequence similarity 13 member A)
- KRT8 (keratin 8)
- TXNIP (thioredoxin interacting protein)
- ESYT2 (extended synaptotagmin 2)
- ITGA6 (integrin subunit alpha 6)
- CEMIP (cell migration inducing hyaluronidase 1)
- ANXA2 (annexin A2)
- HSP90AA1 (heat shock protein 90 alpha family class A member 1)
- P4HA1 (prolyl 4-hydroxylase subunit alpha 1)
- DSPP (dentin sialophosphoprotein)
- CCNY (cyclin Y)
- GBE1 (1,4-alpha-glucan branching enzyme 1)
- PPARG (peroxisome proliferator activated receptor gamma)
- PTPRR (protein tyrosine phosphatase receptor type R)
- ASPH (aspartate beta-hydroxylase)
- GRIN2B (glutamate ionotropic receptor NMDA type subunit 2B)
- MUC5AC (mucin 5AC, oligomeric mucus/gel-forming)
- PRELID2 (PRELI domain containing 2)
- ERO1A (endoplasmic reticulum oxidoreductase 1 alpha)
- CALB1 (calbindin 1)
- POTEF (POTE ankyrin domain family member F)
- PSD3 (pleckstrin and Sec7 domain containing 3)
- RREB1 (ras responsive element binding protein 1)
- VEGFA (vascular endothelial growth factor A)
- RALGPS2 (Ral GEF with PH domain and SH3 binding motif 2)
- SLC2A1 (solute carrier family 2 member 1)
- PHLDA1 (pleckstrin homology like domain family A member 1)
- UBA6 (ubiquitin like modifier activating enzyme 6)
- RNF217 (ring finger protein 217)
- ZNF292 (zinc finger protein 292)
- TPM4 (tropomyosin 4)
- FOS (Fos proto-oncogene, AP-1 transcription factor subunit)
- ENO1 (enolase 1)
- EEF1A1 (eukaryotic translation elongation factor 1 alpha 1)
- ITPRID2 (ITPR interacting domain containing 2)
- MGAT5 (alpha-1,6-mannosylglycoprotein 6-beta-N-acetylglucosaminyltransferase)
- LRCH1 (leucine rich repeats and calponin homology domain containing 1)
- YWHAZ (tyrosine 3-monooxygenase/tryptophan 5-monooxygenase activation protein zeta)
- MAML3 (mastermind like transcriptional coactivator 3)
- AKAP13 (A-kinase anchoring protein 13)
- SPTBN1 (spectrin beta, non-erythrocytic 1)
- TEAD1 (TEA domain transcription factor 1)
- PITPNC1 (phosphatidylinositol transfer protein cytoplasmic 1)
- CYP3A5 (cytochrome P450 family 3 subfamily A member 5)
- FHIP1A (FHF complex subunit HOOK interacting protein 1A)
- ARHGAP26 (Rho GTPase activating protein 26)
- MACF1 (microtubule actin crosslinking factor 1)
- ERRFI1 (ERBB receptor feedback inhibitor 1)
- FNDC3B (fibronectin type III domain containing 3B)
- EMP1 (epithelial membrane protein 1)
- ARHGAP12 (Rho GTPase activating protein 12)
- ITGB4 (integrin subunit beta 4)
- CENPF (centromere protein F)
- ASAP2 (ArfGAP with SH3 domain, ankyrin repeat and PH domain 2)
- ANTXR2 (ANTXR cell adhesion molecule 2)
- MCL1 (MCL1 apoptosis regulator, BCL2 family member)
- PGK1 (phosphoglycerate kinase 1)
- GLS2 (glutaminase 2)
- PRSS3 (serine protease 3)
- MYH9 (myosin heavy chain 9)
- DIAPH2 (diaphanous related formin 2)
- UACA (uveal autoantigen with coiled-coil domains and ankyrin repeats)
- LDHA (lactate dehydrogenase A)
- AGAP1 (ArfGAP with GTPase domain, ankyrin repeat and PH domain 1)
- SERPINB1 (serpin family B member 1)
- KMT2E (lysine methyltransferase 2E (inactive))
- TRIO (trio Rho guanine nucleotide exchange factor)
- LAMC2 (laminin subunit gamma 2)
- MXD1 (MAX dimerization protein 1)
- FNBP1L (formin binding protein 1 like)
- PPP2R2A (protein phosphatase 2 regulatory subunit Balpha)
- MUC17 (mucin 17, cell surface associated)
- BCAT1 (branched chain amino acid transaminase 1)
- ITGB1 (integrin subunit beta 1)
- ADD3 (adducin 3)
- TSC22D2 (TSC22 domain family member 2)
- EHF (ETS homologous factor)
- MYO5B (myosin VB)
- SPTAN1 (spectrin alpha, non-erythrocytic 1)
- PLOD2 (procollagen-lysine,2-oxoglutarate 5-dioxygenase 2)
- GREB1L (GREB1 like retinoic acid receptor coactivator)
- FOSL1 (FOS like 1, AP-1 transcription factor subunit)
- LMO7 (LIM domain 7)
- AHNAK (AHNAK nucleoprotein)
- CDCP1 (CUB domain containing protein 1)
- RCOR1 (REST corepressor 1)
- DENND1A (DENN domain containing 1A)
- FUT8 (fucosyltransferase 8)
- SLK (STE20 like kinase)
- PELI1 (pellino E3 ubiquitin protein ligase 1)
- ATP8B1 (ATPase phospholipid transporting 8B1)
- MAML2 (mastermind like transcriptional coactivator 2)
- RAP1B (RAP1B, member of RAS oncogene family)

Decreased expression (100):
HSPA5 GAPDH PTMA SLC7A11 GOLGA4 EIF1 RPS6 RPLP1 TPT1 CANX TAF1D GPHN MDM2 RPL26 SLC12A2 HDLBP RPL12 TMSB10 GDF15 RRBP1 ANKRD17 RPS24 IARS1 RPLP2 S100P
RPL34 RPLP0 GFPT1 PNISR RPL5 AREG COG5 RPL35A RPS19 FTL RBM25 ARF1 RPL11 RPS3 RBM39 RNF43 NFIA ONECUT3 RPS8 RACK1 GARS1 EIF2S2 MON2 SEC31A RPL32
RPL23 ASCC3 RPL19 RPL27A TAF15 ZFAND3 GMDS ETNK1 HSP90B1 RPL36 RPS12 RPL13A RPS27A SENP5 RAB10 ANKHD1 RAD21 EPCAM RPS29 AGR2 RPL31 HSPD1 BTBD9 GADD45A KDM3A
ARL6IP1 NFE2L2 FAF1 SEC22A HDAC2 RPL9 NPM1 CCND1 POF1B LOC112694756 PHF3 RPL30 RPL7 RPL18 CFAP73 RPS21 EXT1 COPB1 WDR43 PIGR RPS13 RPL8 XRCC5 HNRNPH1 ARFGEF2

Gene set: Tirabrutinib_LS 180
Tirabrutinib perturbation in LS 180 cell line (Tahoe Therapeutics)
